Organism: Mus musculus
Source: Enrichr library SysMyo Muscle Gene Sets
Set type: genes differentially expressed in disease samples or models against controls
Resource: http://sys-myo.rhcloud.com/

Up-regulated or higher (108):
Acaa1b, Acaa2, Acacb, Acadl, Acadvl, Acot2, Adgrf5, Adgrg1, Adh1, Ak4, Angptl4, Ankrd68, Aox1, Apol6, Asb11, BC048609, Bmp4, Ca14, Ca4, Ca5b, Casq2, Cat, Cd200, Cenpv, Chac1,
Cited2, Crygd, Ctnnbl1, Dgat2, Dhrs4, Dusp7, Ech1, Echs1, Eci1, Eci2, Eif4ebp1, Epas1, Fam117b, Fbp2, Fkbp5, Fmo1, Fmo2, Foxo1, Frat2, Gm15743, Gsdmc4, Gstm3, Gucd1, Idh2, Il20rb,
Inmt, Kank3, Kcnk10, Klk1b1, Ldhb, Lpl, Lrg1, Map3k6, Mlycd, Mtx2, Nherf2, Notch4, Nudt7, Id3, Papss2, Pdk4, Pex11a, Pfkfb4, Phlda3, Pik3r1, Pkp4, Plbd1, Plin4, Plin5, Pln,
Pnpla2, Ptp4a3, Qrich2, Ramp2, Retsat, Rraga, Saa1, Cd36, Selenbp1, Sema4c, Slc25a20, Slc25a34, Slc27a1, Slc43a3, Snrk, Socs3, Sorbs1, Xdh, Sox17, Sox7, Speer3, Sptan1, Sult1a1, Synj2, Tacc2,
Tagln, Tfcp2l1, Thbd, Thrb, Timp4, Tm6sf1, Ucp2, Ucp3

Gene set: MGS697 Murine age10wk quad AMPK agonist and PPARdelta ligand v vehicle GSE11805
Study: GSE11805
